Gene set: asiaticoside-3504
Species: Homo sapiens
Database: Harmonizome dataset CMAP Signatures of Differentially Expressed Genes for Small Molecules
Set type: small molecule perturbation
Association: gene-small molecule associations by differential expression of gene following small molecule perturbation
Measurement: gene expression by microarray

Increased expression (99):
- GPR4 (G protein-coupled receptor 4)
- CYSLTR1 (cysteinyl leukotriene receptor 1)
- ADAM22 (ADAM metallopeptidase domain 22)
- CHN2 (chimerin 2)
- COLEC10 (collectin subfamily member 10)
- DLX2 (distal-less homeobox 2)
- SPAM1 (sperm adhesion molecule 1)
- MACF1 (microtubule actin crosslinking factor 1)
- ATPAF2 (ATP synthase mitochondrial F1 complex assembly factor 2)
- NF2 (NF2, moesin-ezrin-radixin like (MERLIN) tumor suppressor)
- ATF6B (activating transcription factor 6 beta)
- FAM120C (family with sequence similarity 120 member C)
- GARNL3 (GTPase activating Rap/RanGAP domain like 3)
- KRT36 (keratin 36)
- DIS3 (DIS3 exosome endoribonuclease and 3'-5' exoribonuclease)
- ZFP64 (ZFP64 zinc finger protein)
- TASL (TLR adaptor interacting with endolysosomal SLC15A4)
- FAM30A (family with sequence similarity 30 member A)
- VGF (VGF nerve growth factor inducible)
- NOX1 (NADPH oxidase 1)
- KCNA5 (potassium voltage-gated channel subfamily A member 5)
- CES3 (carboxylesterase 3)
- TCP10L (t-complex 10 like)
- PKNOX2 (PBX/knotted 1 homeobox 2)
- DDO (D-aspartate oxidase)
- ARHGAP33 (Rho GTPase activating protein 33)
- PLXNC1 (plexin C1)
- ADGRB1 (adhesion G protein-coupled receptor B1)
- KATNB1 (katanin regulatory subunit B1)
- BCL2A1 (BCL2 related protein A1)
- SLC35D1 (solute carrier family 35 member D1)
- NALF1 (NALCN channel auxiliary factor 1)
- H3C2 (H3 clustered histone 2)
- THRB (thyroid hormone receptor beta)
- LRP12 (LDL receptor related protein 12)
- WDR59 (WD repeat domain 59)
- PPARD (peroxisome proliferator activated receptor delta)
- CASP5 (caspase 5)
- S100A13 (S100 calcium binding protein A13)
- GLIPR1 (GLI pathogenesis related 1)
- SLC6A9 (solute carrier family 6 member 9)
- SEL1L (SEL1L adaptor subunit of SYVN1 ubiquitin ligase)
- ELOVL5 (ELOVL fatty acid elongase 5)
- IGFBP5 (insulin like growth factor binding protein 5)
- DCHS2 (dachsous cadherin-related 2)
- ACVR1B (activin A receptor type 1B)
- UPK2 (uroplakin 2)
- NPR1 (natriuretic peptide receptor 1)
- GOSR2 (golgi SNAP receptor complex member 2)
- LARP7 (La ribonucleoprotein 7, transcriptional regulator)
- SLC12A8 (solute carrier family 12 member 8)
- HP (haptoglobin)
- NDUFAF5 (NADH:ubiquinone oxidoreductase complex assembly factor 5)
- ICOSLG (inducible T cell costimulator ligand)
- RUNX1 (RUNX family transcription factor 1)
- DEFB4A (defensin beta 4A)
- NPY2R (neuropeptide Y receptor Y2)
- CAVIN1 (caveolae associated protein 1)
- BGN (biglycan)
- RNF122 (ring finger protein 122)
- TPMT (thiopurine S-methyltransferase)
- MAPK10 (mitogen-activated protein kinase 10)
- ABCC3 (ATP binding cassette subfamily C member 3)
- PRB3 (proline rich protein BstNI subfamily 3)
- HOXB9 (homeobox B9)
- TM4SF4 (transmembrane 4 L six family member 4)
- ARFGEF2 (ARF guanine nucleotide exchange factor 2)
- CPQ (carboxypeptidase Q)
- HNF1A (HNF1 homeobox A)
- GUCY1A2 (guanylate cyclase 1 soluble subunit alpha 2)
- PKD1L1-AS1 (PKD1L1 antisense RNA 1)
- KLHDC8A (kelch domain containing 8A)
- SIPA1 (signal-induced proliferation-associated 1)
- KRT31 (keratin 31)
- GYPB (glycophorin B (MNS blood group))
- CYLD (CYLD lysine 63 deubiquitinase)
- WDR62 (WD repeat domain 62)
- HLA-C (major histocompatibility complex, class I, C)
- FN1 (fibronectin 1)
- IFNA21 (interferon alpha 21)
- RBM5 (RNA binding motif protein 5)
- GFI1 (growth factor independent 1 transcriptional repressor)
- COL6A1 (collagen type VI alpha 1 chain)
- GPC3 (glypican 3)
- CDK19 (cyclin dependent kinase 19)
- MYCL (MYCL proto-oncogene, bHLH transcription factor)
- ZCCHC24 (zinc finger CCHC-type containing 24)
- SC5D (sterol-C5-desaturase)
- PLEKHO2 (pleckstrin homology domain containing O2)
- ALS2CL (ALS2 C-terminal like)
- NEDD4L (NEDD4 like E3 ubiquitin protein ligase)
- ACP3 (acid phosphatase 3)
- RND1 (Rho family GTPase 1)
- OCA2 (OCA2 melanosomal transmembrane protein)
- RRAGD (Ras related GTP binding D)
- EML2 (EMAP like 2)
- SERHL2 (serine hydrolase like 2)
- EGFL7 (EGF like domain multiple 7)
- FOXN3 (forkhead box N3)

Decreased expression (99):
ACSF2, ADAM15, ALKBH4, ALPK1, AP1G2, ASPHD1, ATAD3A, B3GALT4, BAHCC1, BBC3, C10orf95, C14orf132, CCDC121, CCDC186, CCDC68, CDK5RAP2, CENPO, CHKB, CRYBB2P1, CTAGE9, DEAF1, DNMBP, DUSP8, EFHD2, EFNA3,
EIF5A2, EMID1, EPHA2, ERCC4, FAAP24, FBXO31, FLCN, FLRT3, FSTL3, GID4, GIT1, GPR87, GRTP1, GTPBP2, H2BC17, HOXC10, HSD17B11, IDI2-AS1, INPP1, INPP5J, IRF1, JUNB, KCNN4, KDM8, LARP6,
LHX6, LIN37, LIN7B, LINC00339, LOC202181, LOC257152, LZTR1, MAP3K2, MFAP2, MRPL52, N4BP3, NBEAL2, NECAB3, NT5C, NT5DC3, NUDT18, OTUB2, PARD6A, PC, PIGN, PIM2, PIP4K2B, PLCB3, PLD3, PRELID3A,
PTK6, PYCR3, RASA2, RPGR, SERPINA3, SLC25A23, SLC38A12, SLC44A1, SMAD7, SSBP3, ST3GAL1, STK16, SYNGR3, TENT5C, TMC5, TMEM121, TNKS2, TRIM25, TUBA3C, VAV1, VPS35L, WLS, ZNF212, ZNF37BP
